Organism: Homo sapiens
Source: Harmonizome dataset CM4AI KOLF21J CRISPRi Gene Perturbation Atlas
Set type: gene perturbation
Association: gene-gene perturbation associations by differential expression of gene A following perturbation of gene B
Measurement: gene expression by RNA-seq

Increased expression (247):
TMED6, APOBEC4, TIE1, DHRS9, CTXND1, PAX3, ANKRD61, OSR2, GFAP, AADACL4, KCNJ1, LYVE1, C8orf74, PDE7B, UCP1, MYBPHL, IL5RA, CSRP3, HTR6, FAM180A, SLC26A9, KNG1, SLC46A2, TEX13B, SLC35G5,
HYAL4, OLIG1, SIGLEC7, SSTR5, SLC10A5, PSD2, CD38, ASCL5, ASCL2, NLRP3, NLRP4, AOC1, CLNK, ASGR2, MYO1A, BHMT2, HCRTR2, BHLHE40, KHDC3L, PSCA, CD69, CLEC5A, TMEM121, MISP, NAA11,
MMP13, CD6, LOC124906892, HTD2, DERPC, SLC7A13, GBP3, CEACAM6, C20orf202, TMPRSS6, TSPAN8, GATA1, LORICRIN, SPACA9, FREY1, SAXO3, LRTM3, OR1R1, LOC114841035, PNMA6F, CIMIP3, CFAP97D2, SMIM45, SERTM2, NDP,
SYT15, DYNAP, CALCA, ERVFRD-1, CLDN9, TUBA3E, KLHL33, FPR1, HBA2, SYCP2, CFHR4, LDHAL6B, UBL4B, C1QTNF1, GDF9, ZAR1L, OR10AG1, FRK, PTH, LRRC3C, MS4A13, CLDN22, NPFF, ENPP6, PCDHGB4,
CTAGE9, KAZALD1, TDRD10, SULT2A1, SLC11A1, TBXA2R, CAGE1, C2CD4D, DSC1, CPA4, CXCR2, CLIC5, RAD21L1, LCT, EXTL1, HCRT, ADGRA1, GSTT2B, KLHL6, BTNL3, KLK15, CHIT1, PRR35, NAT2, GPR150,
POU4F1, CITED1, GPR149, SERPINB5, SERPINB8, ADCY4, ADAM12, OR13G1, MYLK2, MESP1, LY96, FGR, TF, SMIM17, GPR61, SLC6A20, CTRB1, GCGR, BTG4, CABP7, CPZ, SLITRK6, GRAP2, GRAPL, MAGEA9B,
PLEKHS1, CIB4, BIN2, HSF5, FCN3, FIGLA, TMPRSS15, PPY, TGM5, NLRP14, TRPM5, OR9Q1, GH1, MSANTD1, PADI6, OR1B1, AGR2, SLITRK1, GALNT15, GREM1, RP1L1, ZNF548, CILP2, ITGB1BP2, C1orf167,
PHETA2, OGFR, MAOA, SLC25A14, MPP7, CCER2, TCAF1, ZNF384, ID4, LETM2, C12orf42, WDR93, SV2B, NBPF8, AKAP14, F11, GOLGA6L7, CRIP1, RAB13, ZSCAN16, ZMYM5, MAN2A1, SARNP, VPS35, VPS25,
PPP2R3A, ANKRD52, RNF150, CEP68, ABO, PROC, ZNF221, RAD51AP2, GYS2, MYL7, PON1, TMEM14C, EEF1B2, SRP72, TGFA, RNMT, CENPB, NFIX, TEX29, SSR1, F2RL2, DNAI1, RSPH1, CLIP3, CCM2,
PDSS1, ZNF3, DOK5, FAM227A, MPZL1, FKBP15, CCDC102A, RCAN1, KCNMB4, RAP2A, SCAND1, BSCL2, AK7, ADA, TFIP11, VPS37B, GPR180, RHOH, ZNF875, MAP2K3, GPRIN3, MYL11

Decreased expression (122):
CDC42EP4, HID1, PROB1, CX3CL1, NCMAP, PCDHGC3, STYXL2, LMO1, STAB1, NPY5R, NUTM2G, NUTM2A, SOST, FOXN4, ADRA1B, TAF9B, HLA-DPA1, TRAM1L1, GUCY2F, SFTPD, ELF4, TLR3, IRX5, SAMD11, PABPC1L2B,
PAQR9, ZAN, GPR68, LDLRAD2, LOX, SPEF1, SIX2, GOLGA8K, C17orf78, ST8SIA3, ALS2CL, LINC02798, SPCS2, GLDN, VRK3, MORC4, CCNB2, ZNF273, DHDH, SCIMP, HP1BP3, ZSWIM1, TMEM231, ZDHHC9, ZFR2,
C1QTNF4, GIT2, RPS18, NFXL1, CERS6, BUD23, TNNT2, FKBP1B, CNTNAP5, MACO1, ZC3H12C, TYMP, TOR2A, ZNF738, TMEM253, RAB9B, CYBA, IL17C, CCDC92, OR2H2, EOLA1, ADGRF3, ZNF222, PGAP2, ABLIM3,
SLC17A7, CHMP7, SPATC1, FAM110D, POM121L2, RAI1, RSPO2, NKAIN2, CREBBP, CAAP1, PRMT2, SPRING1, GAP43, FHDC1, ZNF592, FLYWCH1, SDCCAG8, TSR2, CLPB, ZNF658, ODR4, CCT4, PABPC4, SOD1, PLAGL2,
NOTCH2NLA, TKT, C11orf68, KLRG2, EID3, AFF3, DHX37, ARHGAP6, FBXO25, FLOT1, CDRT4, MAP2K4, NBAS, PLOD1, XIRP2, METTL13, PTMA, PREX1, RERE, STOM, EXOC1, LMF1

Set: ROBO3
roundabout, axon guidance receptor, homolog 3 (Drosophila). This gene is a member of the Roundabout (ROBO) gene family that controls neurite outgrowth, growth cone guidance, and axon fasciculation. ROBO proteins are a subfamily of the immunoglobulin transmembrane receptor superfamily. SLIT proteins 1-3, a family of secreted chemorepellants, are ligands for ROBO proteins and SLIT/ROBO interactions regulate myogenesis, leukocyte migration, kidney morphogenesis, angiogenesis, and vasculogenesis in addition to neurogenesis. This gene, ROBO3, has a putative extracellular domain with five immunoglobulin (Ig)-like loops and three fibronectin (Fn) type III motifs, a transmembrane segment, and a cytoplasmic tail with three conserved signaling motifs: CC0, CC2, and CC3 (CC for conserved cytoplasmic). Unlike other ROBO family members, ROBO3 lacks motif CC1. The ROBO3 gene regulates axonal navigation at the ventral midline of the neural tube. In mouse, loss of Robo3 results in a complete failure of commissural axons to cross the midline throughout the spinal cord and the hindbrain. Mutations ROBO3 result in horizontal gaze palsy with progressive scoliosis (HGPPS); an autosomal recessive disorder characterized by congenital absence of horizontal gaze, progressive scoliosis, and failure of the corticospinal and somatosensory axon tracts to cross the midline in the medulla. Alternative transcript variants have been described but have not been experimentally validated. [provided by RefSeq, Dec 2009] (NCBI Entrez Gene Database, 64221)
